Set: BRD-K88198340_2-(6,6-dimethoxy-3-oxocyclohexa-1,4-dienylcarbamoyl)phenyl acetate GNFk-3_PC3_6.0_h_10.0_um
Species: Homo sapiens
Database: Harmonizome dataset LINCS L1000 CMAP Signatures of Differentially Expressed Genes for Small Molecules
Set type: small molecule perturbation
Association: gene-small molecule associations by differential expression of gene following small molecule perturbation
Measurement: gene expression by L1000 assay

Increased expression (48):
JAM3, HSPA6, NQO1, PDGFRA, PLEKHF1, KRT6B, BBX, DDIT3, CD52, HMOX1, S100A9, BAG3, AKR1C3, DNAJB4, MYC, IL32, ITM2A, KCNJ2, KLHL21, CLU, NPC1, SPRED2, MCOLN1, FAM110B, CD9,
NTRK2, CXCR4, GCLC, ACVR1, FGFR1, SQSTM1, DST, PTN, WIF1, PLBD1, KRT14, PLIN2, SFN, PLPP3, IER5, VCAM1, UGDH, 1060P11.3, AKR1C2, CHIC2, MBP, IGKV1-5, DNAJB1

Decreased expression (31):
ADGRG6, AHNAK, ALCAM, ALDH1A3, C1orf116, CAV1, CCNA2, CCND1, COL5A2, CTSH, DPYSL3, ECD, FLNA, GNAS, GOLGA8H, HPGD, ICMT, IL1B, IRS2, KRT7, MAPT, NFKBIA, NREP, NRP1, PLAC8,
PLK1, PNISR, PRPS1, SERPINB2, TCN1, TFRC
